# BRD-A02481876_Importazole_RMUGS_6.0_h_60.0_um

Organism: Homo sapiens
Source: Harmonizome dataset LINCS L1000 CMAP Signatures of Differentially Expressed Genes for Small Molecules
Set type: small molecule perturbation
Association: gene-small molecule associations by differential expression of gene following small molecule perturbation
Measurement: gene expression by L1000 assay

Increased expression (56):
- 1060P11.3
- ALDH1A3 (aldehyde dehydrogenase 1 family member A3)
- ANPEP (alanyl aminopeptidase, membrane)
- ATF3 (activating transcription factor 3)
- AZGP1 (alpha-2-glycoprotein 1, zinc-binding)
- CHI3L1 (chitinase 3 like 1)
- CLU (clusterin)
- CRISPLD2 (cysteine rich secretory protein LCCL domain containing 2)
- CSGALNACT1 (chondroitin sulfate N-acetylgalactosaminyltransferase 1)
- CXCL2 (C-X-C motif chemokine ligand 2)
- CXCL8 (C-X-C motif chemokine ligand 8)
- DDIT4 (DNA damage inducible transcript 4)
- DDX17 (DEAD-box helicase 17)
- DKK1 (dickkopf Wnt signaling pathway inhibitor 1)
- DUSP1 (dual specificity phosphatase 1)
- DUSP5 (dual specificity phosphatase 5)
- EGR2 (early growth response 2)
- EGR3 (early growth response 3)
- EIF5A (eukaryotic translation initiation factor 5A)
- ETS2 (ETS proto-oncogene 2, transcription factor)
- FHL2 (four and a half LIM domains 2)
- FOSB (FosB proto-oncogene, AP-1 transcription factor subunit)
- FOSL1 (FOS like 1, AP-1 transcription factor subunit)
- GADD45A (growth arrest and DNA damage inducible alpha)
- GCH1 (GTP cyclohydrolase 1)
- GLDC (glycine decarboxylase)
- GSTM3 (glutathione S-transferase mu 3)
- HBB (hemoglobin subunit beta)
- HMOX1 (heme oxygenase 1)
- KLF2 (KLF transcription factor 2)
- MAFB (MAF bZIP transcription factor B)
- MTSS1 (MTSS I-BAR domain containing 1)
- NAV3 (neuron navigator 3)
- NFKBIA (NFKB inhibitor alpha)
- NKX3-1 (NK3 homeobox 1)
- NR4A2 (nuclear receptor subfamily 4 group A member 2)
- NT5E (5'-nucleotidase ecto)
- PDGFRA (platelet derived growth factor receptor alpha)
- PER1 (period circadian regulator 1)
- PHLDA2 (pleckstrin homology like domain family A member 2)
- PLAU (plasminogen activator, urokinase)
- PMAIP1 (phorbol-12-myristate-13-acetate-induced protein 1)
- PTGS2 (prostaglandin-endoperoxide synthase 2)
- PTX3 (pentraxin 3)
- RARRES1 (retinoic acid receptor responder 1)
- RCAN1 (regulator of calcineurin 1)
- RELB (RELB proto-oncogene, NF-kB subunit)
- SAT1 (spermidine/spermine N1-acetyltransferase 1)
- SLC39A4 (solute carrier family 39 member 4)
- SNAI2 (snail family transcriptional repressor 2)
- TCIM (transcriptional and immune response regulator)
- TMEM45A (transmembrane protein 45A)
- TNC (tenascin C)
- TNFAIP3 (TNF alpha induced protein 3)
- VCAM1 (vascular cell adhesion molecule 1)
- ZFP36 (ZFP36 zinc finger CCCH-type)

Decreased expression (33):
- CRABP2 (cellular retinoic acid binding protein 2)
- EMX2 (empty spiracles homeobox 2)
- TKT (transketolase)
- ASPM (assembly factor for spindle microtubules)
- DNM1L (dynamin 1L)
- HILPDA (hypoxia inducible lipid droplet associated)
- FZD2 (frizzled class receptor 2)
- QPRT (quinolinate phosphoribosyltransferase)
- IVNS1ABP (influenza virus NS1A binding protein)
- DENND1B (DENN domain containing 1B)
- CSRP2 (cysteine and glycine rich protein 2)
- PTK2 (protein tyrosine kinase 2)
- IGL (immunoglobulin lambda locus)
- TCF7L2 (transcription factor 7 like 2)
- ZNF652 (zinc finger protein 652)
- KPNA2 (karyopherin subunit alpha 2)
- HMGA2 (high mobility group AT-hook 2)
- GUSBP3 (GUSB pseudogene 3)
- ZIC1 (Zic family zinc finger 1)
- MECOM (MDS1 and EVI1 complex locus)
- MDK (midkine)
- IGHM (immunoglobulin heavy constant mu)
- RGS5 (regulator of G protein signaling 5)
- KDM3A (lysine demethylase 3A)
- SPRR3 (small proline rich protein 3)
- RIN2 (Ras and Rab interactor 2)
- RTN2 (reticulon 2)
- LOC100505650
- ENPP2 (ectonucleotide pyrophosphatase/phosphodiesterase 2)
- IFI27 (interferon alpha inducible protein 27)
- JCHAIN (joining chain of multimeric IgA and IgM)
- FN1 (fibronectin 1)
- IGKC (immunoglobulin kappa constant)
